Gene list: CPC010 MCF7 24H-BRD-A89049230-10.0
Species: Homo sapiens
Database: Enrichr library LINCS L1000 Chem Pert
Set type: genes differentially expressed after treatment with a drug or compound
Resource: https://clue.io/

Up-regulated or higher (48):
ACSBG1, ADA, ADCY2, ADH5, ADSL, AGFG2, ALDOB, AMACR, AMZ2, APBB2, APOE, ARHGAP25, ASCL1, ASIC2, ASRGL1, B3GALT1, B4GALT1, BBIP1, BHLHE40, BNC2, C2CD5, CBLL1, CD81, CDC5L, CEP104,
CREB1, CYP2A6, CYP2A7, DCAF6, ESR1, FOXG1, GFAP, GULP1, INVS, KRT31, PKP3, PNP, PPP2R5D, PTK2B, RAD50, RNF34, SMC1A, SNCA, STK10, SYNGR3, TAF1A, TM4SF1, USP14

Down-regulated or lower (35):
FOLH1 MBTPS1 TRAM2 LAGE3 CDC6 ACTB HYOU1 PTPN21 TIMM17B ADGRE3 ARMC8 COX5B BCL6 DAXX ARL1 BACH1 GUCY1A2 HINT1 SACK1E HNRNPC CES3 TIMM9 ATP2B2 ATP6V1D STAT5B
ZC2HC1C GTF2A1 GPX7 CXCL2 EED GFI1B GDI2 CNOT4 H2AC6 APOA1
